Domains Gastrointestinal Kit Targetable GSE113215 3
Homo sapiens, Enrichr library RNAseq Automatic GEO Signatures Human

Study: GSE113215
Set type: genes differentially expressed between conditions of a GEO RNA-seq study

Up-regulated or higher (250):
PCYOX1, LIFR, RGS5, SLC44A1, TRAPPC9, HLA-E, ABTB1, PLD1, GDPD5, CTSF, PSAP, BRI3, CTNNB1, ACAD10, H3-3A, NEU1, OGA, SMPD1, ATP8A2, SESN3, DCXR, GALNS, CLPX, BTG1, FZD7,
PRCP, SMIM14, BMP4, FOSL2, PTEN, P3H1, CUL4B, ZCCHC24, GALNT10, NEO1, DPYSL3, NATD1, GDE1, FAM234A, SERPINI1, HBP1, KDM3A, HEXA, GLB1, BMPR2, NANOS1, BACE1, SVBP, UIMC1, SIAE,
TSPAN7, DIPK2A, GLIPR2, CYTH3, RUNX1T1, CYP2U1, PPP1R21, TPP1, PDZRN3, FOXO3, MBNL2, NDRG1, H2BC12L, NXN, MTRNR2L8, PDCD4, KLHL24, JMY, AMOT, FBXO32, CD82, KIFAP3, CREG1, NR2F2, H2AC11,
STOX1, TPPP, H2AC6, KDM7A, CLUL1, LGMN, MTHFR, TIPARP, LRP11, ALDH6A1, MANBA, NBEA, PBXIP1, CCNI, NIPAL3, RNF103, H1-2, TM7SF2, KDM5B, TNFRSF19, HMGCL, SPTLC2, OCEL1, CALCOCO1, H2BC21,
H2BC5, DDX17, APLP2, MCRIP1, GPR137B, FUCA1, MXI1, PLK2, MAN1B1, OAT, SLC38A2, LTA4H, C1orf21, TMEM132C, DEPTOR, PNRC1, CAMLG, GLG1, FNBP1, REPS2, ADI1, FTL, APP, RETREG2, SEMA4F,
TXNIP, HMG20B, ZBTB44, DAB2, CETN2, MYLK, GUCY1A1, TMEM50A, PLCL1, ACSL1, SNAI2, NPNT, IFFO2, MYLIP, PSEN1, EXT2, SULF2, GM2A, PAQR8, PABPC1, QSOX1, PBX1, RETSAT, SYT11, MYO1D,
ECE1, INA, MATN2, NNT, LAMP2, REEP1, MAF1, PPM1L, SH3BGRL, BTD, ZER1, CRYL1, ANKRD13A, ACSS2, ACSF2, SIN3A, SUMF2, NCAM2, MKRN1, RRAGC, CDON, PAIP2B, CDK19, PEG10, SSBP2,
ROR2, OS9, KLF10, AMFR, BMF, PMP22, MTRNR2L1, PCMTD1, KIAA1958, BCL2L11, ARRDC4, MVP, SLC66A3, ENDOD1, CMTM4, BNIP3L, EPHX2, IRF2BP2, CCNG1, PLOD2, CD59, CREBRF, EPHX1, PRKAR2B, COQ8A,
NR1D2, ALDH4A1, CPD, EIF4B, IGBP1, FBXO31, EEF2, SHISA2, SKI, CTDSP2, H2AC25, PLCD3, BCAS3, H6PD, SIDT2, CTSA, H2BC12, WDR48, RAB40B, ABCA3, ITGA3, ING4, PTPRK, CLGN, VPS8,
PTK7, HES6, TLN2, SCPEP1, ITM2B, YPEL2, TMEM35A, ITPR2, CADM1, GSTK1, COL3A1, GNS, MIMS2, CCNG2, CYB5D2, TUFT1, NBR1, NPC2, CEP68, CALM1, GRN, UBE2H, CPNE1, ADAM23, NCAM1

Down-regulated or lower (250):
ABCB6, ADAM19, ADAMTS1, ADAMTS4, ADGRB1, AFF1, AGFG2, AKAP8, ANO1, APOL6, ARGLU1, ARHGEF6, ARSB, ARSJ, ASAP2, AURKA, B4GALNT1, BCAT1, BCL2, BRIX1, BYSL, CA2, CALD1, CBFB, CCDC3,
CCDC68, CCDC86, CCN4, CCND1, CCT5, CD34, CDC25A, CDC7, CEP41, CERKL, CHODL, CHSY1, CLDN1, CNOT9, COA7, COL9A1, CORO1A, CPEB1, CPNE2, CTPS1, CTSL, CYP1B1, CYP4V2, DCTPP1, DDX21,
DDX39A, DHX33, DHX37, DISP1, DKK2, DKK4, DNAJC2, DNAJC7, DOCK6, DUSP6, E2F2, E2F3, EDNRA, ENG, ENO1, ETV4, ETV5, FABP4, FABP5, FABP5P7, FAM111B, FAM163A, FAS, FBLIM1, FGFR2,
FXN, GALNT7, GDF10, GPATCH4, GTF3C6, GYPC, HIC1, HK2, HMGA2, HNRNPA3, HNRNPDL, HPGD, HSD11B1, HSPA8, HSPA9, HSPB8, HSPD1, HSPH1, HTR2B, HUNK, IARS1, IBA57, ID1, IFIT3, IGDCC3,
IGFBP5, IPO4, IRAG1, ITGA4, ITGA9, KAT2B, KIF5C, KIT, KNOP1, KPNB1, KRT18, LDLR, LIMCH1, LMNB1, LMO2, LRRC59, LTV1, MARS1, MAT2A, MCM10, ME1, MGAT5, MGLL, MKI67, MLLT11,
MPZL2, MRTO4, MTHFD1, MTHFD1L, MYBBP1A, MYCN, MYOF, NAV1, NAV2, NEK6, NES, NFIC, NME1, NOP2, NPR3, NSUN2, NUAK1, NUP205, OAS3, OXCT1, PA2G4, PAICS, PCDH12, PFAS, PKDCC,
PLA2G4A, PLAT, PNP, PNPT1, POP1, PPRC1, PSMB2, PSMC3, PSMD11, PSMD12, PSMD14, PTGS2, PTPRD, PYCR1, RAI14, RANBP1, RASL11A, RASSF5, RBM14, RBM19, RERE, RERG, RFLNB, RGS7BP, RND3,
RRM2, RRP15, RRS1, SCARF1, SENP3, SFPQ, SFXN1, SH3TC1, SLC19A1, SLC23A2, SLC35F2, SLC39A8, SLC6A19, SLC7A1, SLC7A6, SMYD5, SNRPA1, SOX6, SPRED2, SPRY2, SPRY4, SPTBN1, SRSF1, SRSF10, SRSF2,
SRSF6, SRSF7, SSRP1, STARD13, STC2, STIM2, STING1, SULF1, SULT1B1, TAP1, TBX2, TCERG1, TCOF1, THBS1, THY1, TIMP1, TLCD3A, TMEM100, TMEM205, TMEM233, TMPO, TNFSF10, TOE1, TOMM40, TOMM40L,
TPM4, TRA2B, TRIB2, TRIB3, TRIM16, TRIP13, TRMT6, TRPA1, TSR1, TTC9, TUBA1B, TUBA1C, TUBA4A, TUBB, UBE2C, UBE2L6, UHRF1, URB2, UTP20, VARS1, VPS53, XCL1, XPOT, YARS1, ZMYND8
